Fingolimod (hydrochloride)_A549
Homo sapiens, Harmonizome dataset Tahoe Therapeutics Tahoe 100M Perturbation Atlas

Fingolimod (hydrochloride) perturbation in A549 cell line (Tahoe Therapeutics)

Set type: drug perturbation
Association: gene-drug perturbation associations by differential expression of gene following drug perturbation
Measurement: gene expression by RNA-seq

Increased expression (100):
SPTBN1 NDRG1 AKAP12 SPAG9 MDM2 SERPINE1 ITGB1 GOLGA4 UACA SMAD3 ANKRD11 PTPRJ PCBP2 USP3 HELZ TOP2A MSN FMNL2 HSP90B1 IGFBP3 MYH9 ERO1A RPS2 PKM GRB10
UBR5 TNIP1 FNDC3B HSP90AB1 FAM13A PRRC2C NPM1 ECT2 PLOD2 KTN1 WAC PUM2 FLNB CA12 ADAM17 WDR43 KDM3A NUP58 DGKD PABPC1 MYO1B PICALM CCNL1 MYO1E FA2H
P4HA1 SBF2 ERRFI1 ZNF292 UBA6 RB1CC1 GBE1 AUTS2 BIRC6 RICTOR HNRNPU P4HB LDHA SETD5 NAMPT EGFR ARHGAP26 SHB ESYT2 CENPF KCTD9 PGK1 AKAP13 BNIP3L MYOF
RIN2 EIF4G2 ADAM9 PSD3 KMT2C SUCO MCL1 XPO1 PPFIBP1 RNF145 RPL3 PTBP3 SEC24A SRRM2 LIMCH1 LUC7L3 TBC1D8 KMT2E SEPTIN9 TRPM7 ASPH ACTR3 NOP58 NGLY1 PPP2R2A

Decreased expression (100):
GAPDH, TMSB10, FTL, VIM, ACTG1, RPLP1, TPT1, FTH1, RPS19, KYNU, ANXA2, RPL23, RPS16, MT2A, RPS24, RPL12, TM4SF1, S100A10, RPLP0, RPL35A, SCD, MT1X, EIF1, RPL26, RPS27A,
TFPI, S100A6, RPLP2, RPS8, RPL34, RPL36A, COXFA4L3, KRT81, RPL31, RPS6, RPS21, KLF6, RPS4X, RPL11, RPS5, RACK1, RPL19, LOC112694756, RPS12, OSMR, RPS27, RPS14, RPL18, RPL9, VDAC1,
TKT, SLC25A37, RPL37A, RPL8, RPL35, ARHGAP5, SLC25A5, KRT18, FBXL2, RPL36, RPL37, NPC1, AHNAK, RPS23, RPS3, UBB, MYO9A, WDFY1, KRT7, IFI6, PHLDB2, RPS11, LGALS1, RPS17, EIF4A1,
RPS13, MYL12A, RPL28, LASP1, BMAL2, IGFBP4, GSTP1, RPL7A, RPL32, NLK, CALM1, ARF1, IER3, NME2, RPL27A, RPL27, ARL6IP1, DOCK4, RSPO3, COTL1, RPS29, RAB7A, PAPPA, UGDH, NFE2L2
